Organism: Homo sapiens
Source: Harmonizome dataset LINCS L1000 CMAP Signatures of Differentially Expressed Genes for Small Molecules
Set type: small molecule perturbation
Association: gene-small molecule associations by differential expression of gene following small molecule perturbation
Measurement: gene expression by L1000 assay

Increased expression (45):
- FAS (Fas cell surface death receptor)
- CCND2 (cyclin D2)
- TRD (T cell receptor delta locus)
- EMP1 (epithelial membrane protein 1)
- ALDH1A3 (aldehyde dehydrogenase 1 family member A3)
- CDH1 (cadherin 1)
- FXYD3 (FXYD domain containing ion transport regulator 3)
- FGFR3 (fibroblast growth factor receptor 3)
- SESN1 (sestrin 1)
- PTPRN2 (protein tyrosine phosphatase receptor type N2)
- DKK3 (dickkopf Wnt signaling pathway inhibitor 3)
- TRIM2 (tripartite motif containing 2)
- RNF128 (ring finger protein 128)
- KRT5 (keratin 5)
- SERPINE2 (serpin family E member 2)
- FOSL1 (FOS like 1, AP-1 transcription factor subunit)
- KCNMA1 (potassium calcium-activated channel subfamily M alpha 1)
- SERPINA1 (serpin family A member 1)
- TBX3 (T-box transcription factor 3)
- KDM5D (lysine demethylase 5D)
- BTG2 (BTG anti-proliferation factor 2)
- CPE (carboxypeptidase E)
- NEBL (nebulette)
- 1060P11.3
- PRUNE2 (prune homolog 2 with BCH domain)
- FDXR (ferredoxin reductase)
- TOB1 (transducer of ERBB2, 1)
- TRIM22 (tripartite motif containing 22)
- ACSL5 (acyl-CoA synthetase long chain family member 5)
- CLCA1 (chloride channel accessory 1)
- BEX1 (brain expressed X-linked 1)
- LGALS3BP (galectin 3 binding protein)
- DDB2 (damage specific DNA binding protein 2)
- ADGRG2 (adhesion G protein-coupled receptor G2)
- SEMA3C (semaphorin 3C)
- RTP4 (receptor transporter protein 4)
- GADD45A (growth arrest and DNA damage inducible alpha)
- CCN2 (cellular communication network factor 2)
- DDIT4 (DNA damage inducible transcript 4)
- CPA3 (carboxypeptidase A3)
- STK10 (serine/threonine kinase 10)
- SLC2A10 (solute carrier family 2 member 10)
- CD44 (CD44 molecule (IN blood group))
- DHRS2 (dehydrogenase/reductase 2)
- RPS27L (ribosomal protein S27 like)

Decreased expression (42):
- PLK1 (polo like kinase 1)
- CENPF (centromere protein F)
- DEPDC1 (DEP domain containing 1)
- MKI67 (marker of proliferation Ki-67)
- CCNF (cyclin F)
- BIRC5 (baculoviral IAP repeat containing 5)
- TPX2 (TPX2 microtubule nucleation factor)
- TFPI (tissue factor pathway inhibitor)
- CENPA (centromere protein A)
- ASPM (assembly factor for spindle microtubules)
- KIF20A (kinesin family member 20A)
- JADE2 (jade family PHD finger 2)
- ZFP36L2 (ZFP36 like 2 zinc finger CCCH-type)
- KIF14 (kinesin family member 14)
- QKI (QKI, KH domain containing RNA binding)
- KYNU (kynureninase)
- AURKA (aurora kinase A)
- GTSE1 (G2 and S-phase expressed 1)
- TPM4 (tropomyosin 4)
- SPAG5 (sperm associated antigen 5)
- TOP2A (DNA topoisomerase II alpha)
- DLGAP5 (DLG associated protein 5)
- PDLIM5 (PDZ and LIM domain 5)
- LBR (lamin B receptor)
- KIF18B (kinesin family member 18B)
- HOXC6 (homeobox C6)
- UBE2C (ubiquitin conjugating enzyme E2 C)
- KIF23 (kinesin family member 23)
- CA12 (carbonic anhydrase 12)
- UGCG (UDP-glucose ceramide glucosyltransferase)
- KLK11 (kallikrein related peptidase 11)
- KIF2C (kinesin family member 2C)
- UBE2S (ubiquitin conjugating enzyme E2 S)
- BUB1 (BUB1 mitotic checkpoint serine/threonine kinase)
- MTDH (metadherin)
- NEK2 (NIMA related kinase 2)
- TTK (TTK protein kinase)
- PIMREG (PICALM interacting mitotic regulator)
- HOMER1 (homer scaffold protein 1)
- PSRC1 (proline and serine rich coiled-coil 1)
- DBF4 (DBF4-CDC7 kinase regulatory subunit)
- KRT10 (keratin 10)

Gene list: BRD-A18419789_Etoposide_MCF7_6.0_h_10.0_um
